Organism: Homo sapiens
Source: Harmonizome dataset NIBR DRUG-seq U2OS MoA Box Gene Expression Profiles
Set type: drug perturbation
Association: gene-drug perturbation associations by differential expression of gene following drug perturbation
Measurement: gene expression by RNA-seq

Increased expression (33):
TRMT112, ELOB, FAU, PSMB6, UBC, RPS10, LGALS1, RPS3, RPL35, PFDN5, S100A9, TMEM258, UQCR11, MRPL14, LAMTOR4, RPS9, NDUFA11, NAA38, BLVRB, C19orf33, RPS15, NDUFAF3, GSTP1, RNASEH2C, UQCC2,
PSMC3, NDUFB7, NDUFB9, NDUFB11, COX5B, RPS26, C19orf53, LSM7

Decreased expression (2):
NFKBIA RXYLT1

Gene set: BA-31-KY85_0.1uM
Dose=0.1uM, 4-((Piperindin-4-yl)-phenyl)-(7-(4-(trifluoromethyl)-phenyl)-2-naphthoic acid, P2RY14 inhibitor targeting P2RY14 (Novartis, 42611190)
Link: https://pubchem.ncbi.nlm.nih.gov/compound/42611190
